Gene set: L-Thyroxine (sodium salt pentahydrate)_C32
Species: Homo sapiens
Database: Harmonizome dataset Tahoe Therapeutics Tahoe 100M Perturbation Atlas
Description: L-Thyroxine (sodium salt pentahydrate) perturbation in C32 cell line (Tahoe Therapeutics)
Set type: drug perturbation
Association: gene-drug perturbation associations by differential expression of gene following drug perturbation
Measurement: gene expression by RNA-seq

Increased expression (100):
HSP90B1, CD109, NLGN1, FMNL2, IMMP2L, FN1, UBR5, AKAP12, IGFBP5, TIMP3, ESYT2, NDRG1, GPC6, PDIA4, NAMPT, HILPDA, CALU, HSP90AB1, CTTNBP2, NEDD4L, ITPR1, ATP2B1, RBPJ, PHF21A, FNDC3B,
CANX, ENO1, KMT2E, ERO1A, TANC2, FYN, TAC4, REV3L, GOLGA4, PTPRM, DCBLD2, CADM1, KTN1, PTPRJ, SLC5A3, PDIA3, NBAS, PTTG1IP, BACE2, ZNF292, P4HA1, CENPF, NT5C3A, P4HB, RPS2,
CALR, SCFD2, HSPA5, RUNX1, MAGI2, TNIK, GBE1, DST, MACROD2, STXBP1, BPNT2, FRMD4A, CUX1, AHR, KDM5B, TAF15, ST3GAL6, SSBP3, MEF2A, HIVEP3, FRMD6, COPA, YWHAG, AKAP9, RNF24,
HELZ, PIAS2, TRIM2, PRKD1, ZC3H11A, IVNS1ABP, TNFRSF19, PRELID2, MACF1, PLA2G4A, ZMIZ1, RO60, NAV3, MTHFD1L, TPR, CCDC91, MTDH, MYO10, ANK2, ADM, NKTR, KMT2C, RYBP, HIF1A, SPTBN1

Decreased expression (100):
GAPDH MT2A VIM RPLP1 IFI16 TMSB10 LOC112694756 VGF ICAM1 MT1X SERPINE2 LOC102724023 OSMR EGR1 IER3 RPL35A IFRD1 ARL6IP1 ITPR2 SLC25A36 RPS19 ACTG1 TNNC1 LGALS1 CD74
TMTC2 TPT1 AHNAK EXOC6B SERPINA3 HS2ST1 EIF4A1 IFITM1 LMNA RPL19 RPS21 RPS8 TM4SF1 ATP2B4 RPL32 LPP MCTP1 RPS5 RPL34 FRMD5 ITGB3BP IFITM3 RCAN1 MED13L RPLP0
PDE4D KDM3A RPS20 S100A10 S100A9 RPS24 RPL31 RPS11 SLC38A2 RPL28 RPL23 RPL26 RPL8 FTH1 WWTR1 LEF1 TCF20 HDAC8 GSK3B MBD5 SEM1 ACSL3 BSG PFKFB4 SGO2
DHRS3 MIDN ETV1 MARCKS FAF1 EVI5 MRTFA ZFAND5 SPRED2 CD59 ATP5F1E TBCD COL1A2 MED27 GNB2 DPYD RPS29 NSD2 RPS15 RPL30 PITPNC1 HNRNPD SPIDR SKAP2 RPL27A
